# TAK-733_Panc 03.27

Organism: Homo sapiens
Source: Harmonizome dataset Tahoe Therapeutics Tahoe 100M Perturbation Atlas
Set type: drug perturbation
Association: gene-drug perturbation associations by differential expression of gene following drug perturbation
Measurement: gene expression by RNA-seq

TAK-733 perturbation in Panc 03.27 cell line (Tahoe Therapeutics)

Increased expression (100):
PABPC1, ABTB2, SMAD3, HSP90AB1, EEF2, PLEC, HIVEP2, VEGFA, INTS6, MYH9, MACF1, TJP1, TIPARP, APLP2, BRD2, KRT17, MYO5B, DSPP, NAV2, ARRDC3, HNRNPA1, TRIO, SQSTM1, ZSWIM6, DSCAM,
EEF1A1, HUWE1, NEDD4L, HSPA8, SEPTIN9, RACK1, MUC16, RNF213, FLNA, HSP90AA1, WNK1, MUC4, EIF4A2, KRT8, AFDN, ACTG1, HNRNPH1, TNIP1, KRT18, IGF2BP2, SPTBN1, NR3C1, RAB7A, LPP, AGAP1,
TBC1D8, DYNC1H1, MAL2, ARHGAP26, APP, BHLHE40, SHB, LOC112694756, SPTAN1, MAP4K4, JARID2, ANXA11, CTBP2, MED15, ADAMTS9, MYO6, PPP6R3, ATP11A, FAM107B, SRRM2, DDX5, NDRG1, ETV6, CANX, AMOTL2,
EIF4G1, ITPR3, LOC102724023, SVIL, PLAU, IRS2, SIK3, BACE2, DNAJC5, EFNB2, SET, LAMB3, SF3B1, GULP1, FMNL2, TLE4, FUS, TEAD1, HLA-B, STC2, CASK, RIMKLB, EXT1, ATF3, SIPA1L1

Decreased expression (100):
TMSB10, PTMA, GAPDH, LAMA4, TPT1, CD2AP, S100A6, RPL35A, FUT8, LY6E, PLAT, SERPINB1, F3, ASPH, FN1, KRT19, VCL, TM4SF1, RPS24, DSG2, EMP1, HSPA5, CAV1, RPLP1, INPP4B,
ANLN, MAML2, MT2A, NPEPPS, HMGA1, AHNAK, RPL34, NUCKS1, SYNGAP1, ZBTB20, TMEM123, OSMR, C6orf132, GCC2, S100A11, ARHGAP18, DIAPH3, SMC4, EHBP1, HS3ST1, SACK1A, S100A9, TOP2A, COXFA4L3, FCHSD2,
RPS19, CTSD, RPS21, DPYD, SYT14, SMURF2, MECOM, ALCAM, VIM, DAPK1, HIF1A, FTL, MYL12B, MT1X, ECT2, IFI16, COL17A1, KLK10, PTPN12, STS, IGFBP3, SORBS2, DLG1, MMP7, RTN4,
TPM4, TNFSF10, CALM2, IFI27, DEK, ATRX, WARS1, ERO1A, PGK1, UQCRB, EDN1, B4GALT5, PARP14, SERPINB6, S100A10, HMGB1, IFIH1, S100A4, CD55, PERP, PIK3C2A, SCD, BAZ2B, NT5C2, ARPC2
